Set: CPC006 NCIH1694 6H-BRD-K00317371-10.0
Species: Homo sapiens
Database: Enrichr library LINCS L1000 Chem Pert
Set type: genes differentially expressed after treatment with a drug or compound
Resource: https://clue.io/

Up-regulated or higher (105):
- AAK1 (AP2 associated kinase 1)
- AASS (aminoadipate-semialdehyde synthase)
- ABCC6 (ATP binding cassette subfamily C member 6)
- ABCC8 (ATP binding cassette subfamily C member 8)
- ACOX3 (acyl-CoA oxidase 3, pristanoyl)
- ACTL7A (actin like 7A)
- ADAM10 (ADAM metallopeptidase domain 10)
- ADCY2 (adenylate cyclase 2)
- ADH5 (alcohol dehydrogenase 5 (class III), chi polypeptide)
- ADM (adrenomedullin)
- AGRN (agrin)
- AK2 (adenylate kinase 2)
- AKR1C3 (aldo-keto reductase family 1 member C3)
- AP2S1 (adaptor related protein complex 2 subunit sigma 1)
- ARL4A (ARF like GTPase 4A)
- ASRGL1 (asparaginase and isoaspartyl peptidase 1)
- ATP1A1 (ATPase Na+/K+ transporting subunit alpha 1)
- AURKA (aurora kinase A)
- BSPRY (B-box and SPRY domain containing)
- C2CD5 (C2 calcium dependent domain containing 5)
- C5 (complement C5)
- C6orf62 (chromosome 6 open reading frame 62)
- CCDC92 (coiled-coil domain containing 92)
- CCND2 (cyclin D2)
- CCR3 (C-C motif chemokine receptor 3)
- CD40 (CD40 molecule)
- CDH3 (cadherin 3)
- CDHR1 (cadherin related family member 1)
- CLCNKB (chloride voltage-gated channel Kb)
- CLN5 (CLN5 lysosomal BMP synthase)
- CLU (clusterin)
- CNTN1 (contactin 1)
- CORIN (corin, serine peptidase)
- CPS1 (carbamoyl-phosphate synthase 1)
- CRTC3 (CREB regulated transcription coactivator 3)
- CRY2 (cryptochrome circadian regulator 2)
- CTF1 (cardiotrophin 1)
- CYP2J2 (cytochrome P450 family 2 subfamily J member 2)
- CYP2W1 (cytochrome P450 family 2 subfamily W member 1)
- DDR2 (discoidin domain receptor tyrosine kinase 2)
- DDX4 (DEAD-box helicase 4)
- DICER1 (dicer 1, ribonuclease III)
- DNTTIP2 (deoxynucleotidyltransferase terminal interacting protein 2)
- DVL1 (dishevelled segment polarity protein 1)
- DYNC2LI1 (dynein cytoplasmic 2 light intermediate chain 1)
- DYNLT1 (dynein light chain Tctex-type 1)
- DYNLT3 (dynein light chain Tctex-type 3)
- EIF4B (eukaryotic translation initiation factor 4B)
- ELAVL2 (ELAV like RNA binding protein 2)
- ENC1 (ectodermal-neural cortex 1)
- EPOR (erythropoietin receptor)
- EPS8 (EGFR pathway substrate 8, signaling adaptor)
- ERLIN1 (ER lipid raft associated 1)
- EVI5 (ecotropic viral integration site 5)
- GRID2 (glutamate ionotropic receptor delta type subunit 2)
- GTF2E2 (general transcription factor IIE subunit 2)
- GYS1 (glycogen synthase 1)
- HSP90B1 (heat shock protein 90 beta family member 1)
- HSPH1 (heat shock protein family H (Hsp110) member 1)
- HUNK (hormonally up-regulated Neu-associated kinase)
- HUS1 (HUS1 checkpoint clamp component)
- IFI44L (interferon induced protein 44 like)
- IGHM (immunoglobulin heavy constant mu)
- IL6ST (interleukin 6 cytokine family signal transducer)
- KCND3 (potassium voltage-gated channel subfamily D member 3)
- LILRB3 (leukocyte immunoglobulin like receptor B3)
- LMF2 (lipase maturation factor 2)
- MELK (maternal embryonic leucine zipper kinase)
- MIA2 (MIA SH3 domain ER export factor 2)
- MNAT1 (MNAT1 component of CDK activating kinase)
- NEU2 (neuraminidase 2)
- NFATC3 (nuclear factor of activated T cells 3)
- NFIB (nuclear factor I B)
- NOC2L (NOC2 like nucleolar associated transcriptional repressor)
- NPBWR2 (neuropeptides B and W receptor 2)
- NREP (neuronal regeneration related protein)
- NUDT21 (nudix hydrolase 21)
- NUSAP1 (nucleolar and spindle associated protein 1)
- P4HTM (prolyl 4-hydroxylase, transmembrane)
- PLSCR4 (phospholipid scramblase 4)
- PLXDC1 (plexin domain containing 1)
- PLXNB1 (plexin B1)
- PMP22 (peripheral myelin protein 22)
- POLR2K (RNA polymerase II, I and III subunit K)
- POP5 (POP5 ribonuclease P/MRP subunit)
- PPARG (peroxisome proliferator activated receptor gamma)
- PRKX (protein kinase cAMP-dependent X-linked catalytic subunit)
- PTK2B (protein tyrosine kinase 2 beta)
- REEP5 (receptor accessory protein 5)
- RPAP1 (RNA polymerase II associated protein 1)
- SGF29 (SAGA complex associated factor 29)
- SLC27A3 (solute carrier family 27 member 3)
- SLC30A10 (solute carrier family 30 member 10)
- SPPL2B (signal peptide peptidase like 2B)
- STXBP1 (syntaxin binding protein 1)
- TRIM13 (tripartite motif containing 13)
- TRPM3 (transient receptor potential cation channel subfamily M member 3)
- UBE2C (ubiquitin conjugating enzyme E2 C)
- UCP3 (uncoupling protein 3)
- UTP25 (UTP25 small subunit processome component)
- ZNF586 (zinc finger protein 586)
- ZNF79 (zinc finger protein 79)
- ZNF839 (zinc finger protein 839)
- ZNRF4 (zinc and ring finger 4)
- ZP2 (zona pellucida glycoprotein 2)

Down-regulated or lower (53):
ADRA1A, ALDH9A1, ALDOA, AP1M2, APOE, APOOL, ARID3B, ARNT, ASAP3, ATXN10, ATXN7L1, CALCRL, CARTPT, CASQ2, CBX8, CCHCR1, CD59, CDC14B, CDK1, CHEK1, CHN2, CLEC1B, COLGALT2, COPB2, COPS7B,
COX5A, CTNNAL1, CTSE, DUSP3, DYRK1B, EMC8, ENPP1, EPHX2, FEM1B, FXYD6, GLI1, GLRA2, GPR135, HGS, HS3ST1, HTR5A, KCNK7, KIAA0509, KIF18B, LPGAT1, NPY4R, PIK3R3, PPIA, PRR16, PTMA,
SESN1, ZXDB, ZXDC
